Gene list: CRCGN015_MCF10A.TP53.M_24H:A21
Species: Homo sapiens
Database: Harmonizome dataset Carcinogenome Chemical Perturbation Carcinogenicity Signatures
Description: n-[4-(5-nitro-2-furyl)-2-thiazo?lyl]formamide 10.93 um perturbation at 24 h in MCF10A.TP53.M (Carcinogenome)
Set type: small molecule perturbation
Association: gene-small molecule perturbation associations by differential expression of gene following small molecule perturbation
Measurement: gene expression by L1000 assay

Increased expression (107):
PEX11A, CASP2, ADO, KIF5C, CCP110, RRS1, CCL2, KDM5A, TBX2, MTA2, ACAA1, PDGFA, MICALL1, POLE2, TUBA3E, CEPT1, RBBP5, DDRGK1, ZNF197, TNKS2, SATB1, ETV6, MCAT, STRN3, NUTF2,
THRAP3, CHRFAM7A, CSTF2T, IFI6, HNRNPL, INCENP, PGPEP1, ADRB2, ZNF35, CHEK2, ATP13A1, FSD1, SSR3, SMPD2, ETNK1, MCMBP, SLC35C1, CTNNB1, GCAT, MDM4, VWA1, NTSR1, SRSF6, TASL, CD180,
NACAD, FOLH1, EIF4ENIF1, TRIB3, LYRM1, ZCCHC2, KIAA0930, CCNE2, DBI, STMN4, PANK2, PLEKHA2, PATZ1, TSPAN8, ZSCAN16, ZNF692, ZNHIT2, SEPHS2, FAM13B, SLC35A1, PRM2, PRPF39, DEFB1, SAA2, ZNF93,
TRIM66, RTCB, NUDC, GNA11, DEPDC5, FNBP1L, ZNF180, SAA4, CENPB, MAGEB2, ZNF239, NCK2, SLC25A16, TWNK, TMEM121, TMEM51, CSTF1, GTF2E1, LBP, RAD54L, SOX12, RANGAP1, GSTT1, ZBTB35, ZFPM1,
ZNF112, LRP5, LANCL2, NME5, GSTM3, TUBA3C, RABIF

Decreased expression (55):
- UFM1 (ubiquitin fold modifier 1)
- CCNB1 (cyclin B1)
- ADI1 (acireductone dioxygenase 1)
- PPP2R5E (protein phosphatase 2 regulatory subunit B'epsilon)
- XPNPEP1 (X-prolyl aminopeptidase 1)
- BASP1 (brain abundant membrane attached signal protein 1)
- PTK2 (protein tyrosine kinase 2)
- ADH5 (alcohol dehydrogenase 5 (class III), chi polypeptide)
- LYPLA1 (lysophospholipase 1)
- EXOSC8 (exosome component 8)
- MTRF1 (mitochondrial translation release factor 1)
- GADD45B (growth arrest and DNA damage inducible beta)
- PSIP1 (PC4 and SRSF1 interacting protein 1)
- ESD (esterase D)
- MTERF3 (mitochondrial transcription termination factor 3)
- MRPS31 (mitochondrial ribosomal protein S31)
- PROSER1 (proline and serine rich 1)
- NELL1 (neural EGFL like 1)
- ATL2 (atlastin GTPase 2)
- MOCS2 (molybdenum cofactor synthesis 2)
- RBMX (RNA binding motif protein X-linked)
- NCKAP1 (NCK associated protein 1)
- PHF11 (PHD finger protein 11)
- DLAT (dihydrolipoamide S-acetyltransferase)
- KPNA3 (karyopherin subunit alpha 3)
- STX1A (syntaxin 1A)
- RCBTB1 (RCC1 and BTB domain containing protein 1)
- LYPLA1-TCEA1 (LYPLA1-TCEA1 readthrough)
- GRWD1 (glutamate rich WD repeat containing 1)
- FCN1 (ficolin 1)
- MLLT3 (MLLT3 super elongation complex subunit)
- VPS39 (VPS39 subunit of HOPS complex)
- TESPA1 (thymocyte expressed, positive selection associated 1)
- ALG5 (ALG5 dolichyl-phosphate beta-glucosyltransferase)
- RFC3 (replication factor C subunit 3)
- ITM2C (integral membrane protein 2C)
- RASA4B (RAS p21 protein activator 4B)
- RHOH (ras homolog family member H)
- GSTO1 (glutathione S-transferase omega 1)
- RNF103-CHMP3 (RNF103-CHMP3 readthrough)
- DENND4C (DENN domain containing 4C)
- FNDC3A (fibronectin type III domain containing 3A)
- DCTD (dCMP deaminase)
- HSD17B8 (hydroxysteroid 17-beta dehydrogenase 8)
- ATRAID (all-trans retinoic acid induced differentiation factor)
- PARP4 (poly(ADP-ribose) polymerase family member 4)
- SIDT1 (SID1 transmembrane family member 1)
- ADCY7 (adenylate cyclase 7)
- UBE2D3 (ubiquitin conjugating enzyme E2 D3)
- TXNDC5 (thioredoxin domain containing 5)
- ERO1A (endoplasmic reticulum oxidoreductase 1 alpha)
- TSC22D1 (TSC22 domain family member 1)
- GTF3A (general transcription factor IIIA)
- PTPN4 (protein tyrosine phosphatase non-receptor type 4)
- SKIC3 (SKI3 subunit of superkiller complex)
